Organism: Homo sapiens
Source: Enrichr library LINCS L1000 Chem Pert
Set type: genes differentially expressed after treatment with a drug or compound
Resource: https://clue.io/

Up-regulated or higher (65):
- CBLB (Cbl proto-oncogene B)
- PPID (peptidylprolyl isomerase D)
- PDE4DIP (phosphodiesterase 4D interacting protein)
- PPIB (peptidylprolyl isomerase B)
- CPA2 (carboxypeptidase A2)
- CNOT3 (CCR4-NOT transcription complex subunit 3)
- ETAA1 (ETAA1 activator of ATR kinase)
- TM4SF1 (transmembrane 4 L six family member 1)
- ADAM17 (ADAM metallopeptidase domain 17)
- LMF2 (lipase maturation factor 2)
- ADCY9 (adenylate cyclase 9)
- NRP1 (neuropilin 1)
- APOE (apolipoprotein E)
- DICER1 (dicer 1, ribonuclease III)
- AGER (advanced glycosylation end-product specific receptor)
- IL22RA1 (interleukin 22 receptor subunit alpha 1)
- PHC1 (polyhomeotic homolog 1)
- IL17RC (interleukin 17 receptor C)
- CEP72 (centrosomal protein 72)
- PPFIBP2 (PPFIB scaffold protein 2)
- PRAMEF11 (PRAME family member 11)
- MSX1 (msh homeobox 1)
- ANK3 (ankyrin 3)
- ALDH1A3 (aldehyde dehydrogenase 1 family member A3)
- COLEC11 (collectin subfamily member 11)
- EID1 (EP300 interacting inhibitor of differentiation 1)
- HBB (hemoglobin subunit beta)
- B9D2 (B9 domain containing 2)
- HSPA1L (heat shock protein family A (Hsp70) member 1 like)
- RRN3 (RNA polymerase I transcription factor RRN3)
- HNRNPA3 (heterogeneous nuclear ribonucleoprotein A3)
- DOCK6 (dedicator of cytokinesis 6)
- IFNGR1 (interferon gamma receptor 1)
- PTPN1 (protein tyrosine phosphatase non-receptor type 1)
- BBIP1 (BBSome interacting protein 1)
- XK (X-linked Kx blood group antigen, Kell and VPS13A binding protein)
- ACKR4 (atypical chemokine receptor 4)
- PPIA (peptidylprolyl isomerase A)
- CPNE6 (copine 6)
- CLCNKB (chloride voltage-gated channel Kb)
- NOTCH2 (notch receptor 2)
- RADX (RPA1 related single stranded DNA binding protein, X-linked)
- IFI44L (interferon induced protein 44 like)
- CD55 (CD55 molecule (Cromer blood group))
- NFIL3 (nuclear factor, interleukin 3 regulated)
- COX7C (cytochrome c oxidase subunit 7C)
- CRY2 (cryptochrome circadian regulator 2)
- PTPN13 (protein tyrosine phosphatase non-receptor type 13)
- IDH2 (isocitrate dehydrogenase (NADP(+)) 2)
- DMD (dystrophin)
- JUN (Jun proto-oncogene, AP-1 transcription factor subunit)
- FBXL8 (F-box and leucine rich repeat protein 8)
- ERG28 (ergosterol biosynthesis 28 homolog)
- RIPOR1 (RHO family interacting cell polarization regulator 1)
- ERG (ETS transcription factor ERG)
- LILRB3 (leukocyte immunoglobulin like receptor B3)
- CAMK2B (calcium/calmodulin dependent protein kinase II beta)
- DNASE2 (deoxyribonuclease 2, lysosomal)
- NUDT7 (nudix hydrolase 7)
- IGFALS (insulin like growth factor binding protein acid labile subunit)
- NOS2 (nitric oxide synthase 2)
- ST8SIA3 (ST8 alpha-N-acetyl-neuraminide alpha-2,8-sialyltransferase 3)
- DMWD (DM1 locus, WD repeat containing)
- CNOT8 (CCR4-NOT transcription complex subunit 8)
- PTPN22 (protein tyrosine phosphatase non-receptor type 22)

Down-regulated or lower (194):
AASS, ABCA1, ABCA5, ABCA6, ABCC2, ABCD2, ABCF1, ACTG1, ADAM11, ADAM22, ADAMTS7, ADAMTSL3, ADH5, AGGF1, AGRP, AIPL1, AKR1B1, ALX3, AMACR, AMDHD2, ANGPTL2, ANKRD36BP2, ANXA11, ANXA4, ANXA5,
AP3S2, APEH, APOM, AQP1, AQP4, ARCN1, ARHGAP44, ARID5B, ARL4D, ARL6IP1, ARSD, ART1, ATP2B3, ATP2B4, ATP6V1E1, ATP8B4, AURKA, BATF, BAZ2A, BBIP1, BHLHE40, BMS1, BNC2, BNIP3L, BRD3OS,
BRF2, BSPRY, BTG1, C6orf62, CA4, CACNA1I, CALM3, CALU, CAMK2B, CARMIL1, CASP3, CCL5, CCN2, CCND3, CCR9, CD83, CD84, CDC40, CDK11A, CHI3L1, CHIC2, CHTOP, CLIP1, CNIH1, COA1,
COIL, COL10A1, COL9A2, COPS7A, CSTB, CTF1, CTRL, CYLD, CYP27B1, CYP7B1, DAXX, DCAF6, DCTD, DDX4, DHRS12, DHX34, DICER1, DKK3, DMAC2L, DNAJA3, DNALI1, DOC2B, DOK5, DPF2, DPYSL3,
DSG2, DSN1, EDNRB, EED, EGFR, ELAC1, ERAP1, EVL, FAIM, FAM13A, FAM149A, FAM149B1, FBXL6, FBXO38, FLAD1, FNBP1, FOXC2, FTCD, GAS2, GJB1, GLYR1, GNA12, GNL3L, GPD2, GPR22,
GSK3A, GUCA1A, GYS1, HADHA, HBS1L, HCFC2, HCG4B, HDAC6, HDGFL3, HEMK1, HLA-B, HNF4G, HNRNPAB, HNRNPH2, HROB, HSF1, HSP90B1, HSPH1, ICAM1, IGHM, IL16, INAVA, JADE2, JMJD6, JPT2,
KAT6A, KIF14, KLHL21, LHX1, LIPA, LOC440434, LOC440792, LPGAT1, LYRM1, MAP2K5, MELK, MTERF3, MVB12B, NNT, NOP16, NPBWR2, NREP, OXA1L, PHGDH, PLCB3, PNMA2, PSMF1, PTK2B, PTPN6, RAB3GAP1,
RECK, RHOV, RPN1, SH3BP5, SKIC2, SMIM2, SMNDC1, SPAG7, STAT5B, STK39, TASOR2, TLCD3A, TMCO1, TRMT5, UBQLN2, WASF3, ZBTB3, ZNF148, ZNF586

Gene set: CPC011 PC3 6H-triptolide-10.0
